Organism: Homo sapiens
Source: Enrichr library LINCS L1000 Chem Pert
Set type: genes differentially expressed after treatment with a drug or compound
Resource: https://clue.io/

Up-regulated or higher (184):
ABHD4, ACKR3, AHNAK, AHNAK2, AKR1C1, AKR1C2, ALDH3A2, ANGPTL2, ANKRD10, ANXA4, AOPEP, APOD, ARHGEF3, ARL6IP5, ASS1, ATP2B4, BCL6, BEX3, BLVRB, BNIP3L, BTG1, C1QB, C1R, C1RL, C1S,
C3, CAPN1, CBLB, CCNG2, CD14, CD163, CD24, CD47, CDKN1C, CELF2, CFB, CFD, CLIC5, CLU, COL1A1, CP, CPE, CRABP2, CRYAB, CSTA, CTSD, CTSK, CYFIP2, DCN, DDR1,
DEFB1, DLG5, DNAJB2, EFNA1, EHD3, EPHX1, ETS2, F13A1, FBLN1, FOXO4, FXYD3, GAA, GAS1, GATA3, GLRX, GLUL, GM2A, GPM6B, GPNMB, GPR87, GRN, GSE1, GSN, GSTM3, H2AC6,
H2BC12, H2BC5, HBB, HCAR3, HIGD2A, HMOX1, HPGD, HSPB8, ID2, IFITM1, IFNGR1, IL32, ITGAM, KLHL24, KRT19, KRT4, KRT6A, LAMP2, LCN2, MAF, MATN2, MEIS1, MME, MMP7, MS4A4A,
MTSS1, MUC1, MXRA5, NDRG1, NEBL, NUPR1, ORAI3, OSR2, P4HTM, PAM, PBXIP1, PDCD4, PDE4DIP, PDGFD, PDZK1IP1, PEG3, PERP, PIK3C2B, PIK3IP1, PIK3R1, PIK3R3, PNRC1, PPL, PRKAR2B, PROS1,
PRSS8, PSAP, PTGES, PYCARD, QPRT, RAB25, RARRES1, RASGRP1, RASSF2, RND3, S100A14, S100A4, S100A7, S100A9, SCD, SCNN1A, SCPEP1, SELENOP, SERPINA3, SERPINB13, SERPINF1, SESN1, SH3YL1, SLC16A7, SLC1A1,
SLC2A1, SLC6A8, SLC7A7, SLPI, SMPDL3A, SOD2, SOX4, SPG11, SPINT1, SPON2, STK26, STOM, SULF1, SULT1A1, SYNE2, TFAP2A, TM7SF2, TMEM45A, TMPRSS4, TNFAIP2, TPD52L1, TRIM16, TRIM22, TRIM29, TRPS1,
TSC22D3, TXNIP, VAV3, VLDLR, VNN1, VPS13B, VPS13C, WIPI1, YPEL5

Down-regulated or lower (161):
ANP32E, ANPEP, ASF1B, ASPM, ATAD2, AURKA, AURKB, BIRC5, BUB1, CACYBP, CCNA2, CCNB2, CCND1, CCNF, CDC20, CDC25A, CDC45, CDC6, CDCA3, CDCA8, CDK1, CDKN3, CENPA, CENPF, CENPN,
CENPU, CEP55, CKS1B, CKS2, COL4A2, COL9A3, COTL1, CSE1L, DBF4, DCK, DDAH1, DEPDC1, DLC1, DLGAP5, DNAJC9, DONSON, DTL, DUSP4, DUSP6, EREG, ESPL1, ETV5, EXO1, EXOSC2, EXOSC9,
EZH2, FABP5, FANCG, FANCI, FEN1, FOSL1, FOXM1, GINS1, GINS2, GTSE1, H2AX, H2BC8, H4C3, HAT1, HJURP, HMGA2, HMGB2, HMMR, IER3, INHBA, KIF11, KIF14, KIF15, KIF18B, KIF20A,
KIF23, KIF4A, LBR, LIG1, LMNB1, LMNB2, MAD2L1, MALL, MCM10, MCM2, MCM3, MCM4, MCM5, MCM6, MCM7, MELK, MIS18A, MKI67, MYBL2, NAV3, NCAPG, NCAPG2, NCAPH, NDC80, NEIL3,
NEK2, NETO2, NFIB, NRG1, NT5E, NUSAP1, PBK, PCLAF, PCNA, PHLDA1, PHLDA2, PLK1, PLK4, POLE2, POLR3G, PRC1, PRIM1, PTTG1, RACGAP1, RAD51AP1, RANBP1, RFC2, RFC3, RFC5, RFWD3,
RRM1, RRM2, SERPINE2, SHCBP1, SLC20A1, SMC1A, SMC4, SMTN, SNRNP25, SPAG5, SPC25, SPDL1, SPRY2, SRM, STMN1, SUV39H1, TACC3, THBS1, TK1, TMEM97, TMPO, TOP2A, TPX2, TRIP13, TTK,
TUBB4B, TYMS, UAP1, UBE2C, UBE2S, UPP1, USP1, VIM, VRK1, WWTR1, ZWINT

Gene list: LJP006 MCF10A 24H-gefitinib-10
